Gene list: Cellular Hepatitis Virus Hev GSE88731 1
Species: Homo sapiens
Database: Enrichr library RNAseq Automatic GEO Signatures Human
Study: GSE88731
Set type: genes differentially expressed between conditions of a GEO RNA-seq study

Up-regulated or higher (250):
RPS23, NNT, ELOVL5, EEF2, EEF1B2, TBC1D1, SLC25A6, RPL4, RPLP0, RPL8, DHCR7, AIG1, CLN8, SLC25A3, H3C2, ACLY, KIF1C, PHYH, ART4, RPL3, METTL9, LRBA, ALDH6A1, EIF3I, NT5DC2,
GHITM, CDS2, USO1, EEF1G, CHMP3, MTHFD2, ACSS3, TOMM20, CPS1, RPS3A, EIF2A, ODC1, NPM1, BRI3BP, CETN2, QARS, CYP51A1, HTATSF1, RPL31, RASGRF2, BRWD3, ACO1, ARHGAP35, CYB5B, EIF3E,
ATP6V1A, SUCLG2, H6PD, SCP2, BKGD, HSPD1, PSAT1, UGT2B10, PINK1, RPS7, ERLIN2, TOMM7, GPATCH11, AGO1, GLTP, SCD, ST13, RPL14, IARS2, ALB, FAM20B, UQCRH, PDK3, RPS2, NUDT3,
ITPR2, NACA, DKK4, PTPN11, EIF2S3, RP11-572P18.1, H4C3, RPL6, UBE4B, G3BP2, SHC3, RPL34, IDH2, EEF1A1P5, SLC9A7, MVD, CSDE1, SNRNP200, UQCRB, LZIC, RPL7A, PRKDC, EEF1A1, SMIM14, RAB4A,
DSTN, PRKAR1A, RP11-1415C14.3, RPL23, COX7A2L, AK4, GPLD1, FAT1, CERK, ANXA6, RPL9P8, RPL37A, PRKAR2A, FDPS, OSTC, IGBP1, RPS4X, SND1, RPS15A, SLC25A5, CPSF6, MYLK, LTA4H, CGNL1, CCNG1,
CHP1, RACK1, AHCY, TCP1, HADHA, UNC119B, ADGRA3, EIF3F, CCND2, FXR1, CMTM4, RBM3, HPD, GYG2, SC5D, HDLBP, RPL24, HSP90AB1, ELMOD2, SEC11A, RPL26, DDB1, ATP5F1A, PHGDH, TFRC,
CRYL1, PHKB, RPL7, RPL11, SLC9D1, RPS16, PGPEP1, AHNAK, DPYSL2, GMDS, CS, RPS8, ARB2A, RSL24D1, CRTAP, RBP2, ACAT2, MRPL45, MEGF8, TPT1, RPS27A, UGGT1, RPL22, DDX3X, RPS12,
RPS6, SEPHS2, H2AZ2, RPS6KA3, RPL10A, LPGAT1, IDH1, DYM, EIF3H, EPRS1, PGD, FMO5, MAGT1, EEF1A1P16, RPL27A, EIF3L, CSNK2A2, TACC1, EIF3A, ACTG1, RPS3, CLTC, ARHGAP5, RARS2, IPO5,
TMEM170B, MPV17L, MRPS27, RPL15, RGN, SHMT2, PIPOX, CPD, BCAT1, GPAM, PABPC1, RCAN3, TTC3, MAP4K4, RPS14, EIF4B, NAP1L1, HECTD1, ALDH4A1, RPL13A, RPS20, RPS21, NMNAT1, GPR157, ACOX1,
TUBA1A, MMAB, PRXL2A, RPS24, PCYOX1, LRRC75A, GLS, NOP53, RPS4Y1, RPS10, MRPL30, RPS25, MEP1A, TMEM97, GLUD1, RPL5, RPS5, SNX5, IMPDH2, TNFRSF10D, H4C5, PCSK6, ALDH2, RPL35A, LRPPRC

Down-regulated or lower (250):
CASP7, IFI44, TNFSF10, GZMA, HSH2D, DDO, UBE2L6, SAMHD1, RFWD3, KRT17, PKD1P6, GOLGA2P7, STAT2, DHRS2, HLA-E, TRIM21, TLR3, IFIH1, RTP4, AXL, CCL3L3, UBALD2, ADAR, IFNL1, TRIM34,
OASL, MUC13, SP140, CXCL11, MKI67, REC8, KIAA1217, TDRD7, ICAM1, H4C14, TAPBP, PKD1, MYD88, IFITM1, RIGI, TRIM5, PSMB9, NCF2, GBP3, RMI2, TAP1, H2BC17, CIMAP1B, CXCL8, WNT11,
IFNL2, GTPBP2, HJURP, IRF1, APOL4, SHFL, DTX3L, APOBEC3B, MLKL, TNFAIP3, APOL1, TNF, IFNL3, TRIM14, HERC6, C4A, H2BC14, STAT1, ATF3, THBS1, H1-0, APOL2, ERAP2, SLC15A3, STOM,
MX1, MASTL, IFI27, CALR, CCL3, PSME2, IFIT1, MVB12A, PARP10, APOL6, PARP12, H2BC11, POTEF, H2BC21, HLA-A, BTN3A1, NCOA7, BST2, RBBP6, AC138969.4, FOXM1, PHF11, BTN3A2, MAP2, TNFRSF9,
TOMM34, CMTR1, RFC3, HLA-B, GBP4, USP18, EIF2AK2, WHAMMP2, IFITM3, IFI16, ISG20, RASGRP3, EPSTI1, SAMD9L, IFNB1, ZCCHC2, PLSCR1, PIK3AP1, PMAIP1, B2M, PSMB8, LY6E, RNF213, IFIT3, CFB,
NUSAP1, DDX60L, JUN, OAS1, NUB1, LGALS9, TRIM25, TYMP, MT1E, PARP9, HERC5, NAPA, ORC6, NMI, CH17-5A7.1, SDC4, FOS, PPP1R15A, PRKD2, PML, H4C15, SPEN, LAMP3, CD274, GBP5,
SP100, OAS2, TXNIP, CEACAM1, RNF31, CD68, IFI44L, PNPT1, FBXO39, NLRC5, POTEI, LGALS3BP, SAMD9, MDK, PLEKHA4, RP11-468E2.4, IFI6, SHISA5, DDX60, ZC3HAV1, LAP3, KLF4, CACNA1H, TRIM56, SP110,
XAF1, IGFBP6, TRIM69, BIRC3, TAP2, MOB3C, PSME1, IFITM2, ETV7, CXCL10, ACOT7, SLFN5, IFIT2, OGFR, ITGA3, EHD4, MX2, UNC93B1, NFKBIZ, RIPK1, BRCA2, SCARB2, RND1, ID3, CCNA2,
UBA7, RSAD2, TRIM38, TRANK1, C17orf67, MFSD12, OAS3, KLF10, NCAPH, PARP14, ISG15, IFIT5, HLA-C, ZNFX1, TRIM22, SPSB1, BATF2, TNFRSF11A, CMPK2, MSRA, NPIPA1, RBCK1, C6orf62, ZDHHC4P1, ATP10A,
TENT5A, KNL1, GBP1, ERVK3-1, RP11-958N24.1, TROAP, H2BC3, DHX58, PHAF1, PPM1K, ECE1, PLAUR, IRF9, SACK1D, HELZ2, IFI35, SELENON, LIPA, TMEM140, RP11-1212A22.4, CCL5, CCDC144NL, DCLRE1C, MT2A, NFKBIA
